BRD-K74486276_-666_MCF7_6.0_h_10.0_um
Homo sapiens, Harmonizome dataset LINCS L1000 CMAP Signatures of Differentially Expressed Genes for Small Molecules

Set type: small molecule perturbation
Association: gene-small molecule associations by differential expression of gene following small molecule perturbation
Measurement: gene expression by L1000 assay

Increased expression (78):
1060P11.3, ALDOC, ANPEP, ARG2, ASNS, ATP2B4, C1RL, CCND2, CD44, CDH13, CFB, CHRDL1, CLDN3, CRABP2, CSRP2, CXCL5, CXCL6, DCLK1, DDIT4, DPP4, EIF5A, EPHA4, EXT1, F11R, FOXG1,
FSD1, GLIPR1, GLRX, GSDMB, HOXA10, HSPA6, IER3, INSIG1, LAPTM4B, LMO3, LOC100505650, LTB, MAN1A1, MAOB, MEIS2, MLLT11, MSN, NDP, NELL2, NIBAN1, NMU, NPTX2, NT5E, PAPSS2, PCLO,
PCP4, PERP, PLCB1, PLIN2, PON2, PRAME, RAB29, RFX5, RGS4, RNF167, ROBO1, RTN1, SAT1, SCD, SCGB2A1, SLC2A6, SOD2, SORBS1, STMN2, SV2A, SYNGR3, SYT1, TCF7L2, TFPI2, TIMP1,
TMEM45A, TMSB15A, TRIM2

Decreased expression (37):
AGR2, CCND1, CDA, CRISP3, CTSG, DDX21, DDX3Y, DKK1, EHD1, FST, GALNT3, GPX2, IGL, KCTD12, LTF, MAGEA3, MARCKS, NFATC3, NIP7, PCDH9, PPIF, RALGDS, RPS4Y1, RRS1, SAC3D1,
SACM1L, SELENOP, SPRY2, SRC, STUB1, TAGLN, TATDN2, TBX2, TCN1, TGFBR3, TIMP3, TRAM1
